SOX4
Homo sapiens, Harmonizome dataset CM4AI KOLF21J CRISPRi Gene Perturbation Atlas

SRY (sex determining region Y)-box 4. This intronless gene encodes a member of the SOX (SRY-related HMG-box) family of transcription factors involved in the regulation of embryonic development and in the determination of the cell fate. The encoded protein may act as a transcriptional regulator after forming a protein complex with other proteins, such as syndecan binding protein (syntenin). The protein may function in the apoptosis pathway leading to cell death as well as to tumorigenesis and may mediate downstream effects of parathyroid hormone (PTH) and PTH-related protein (PTHrP) in bone development. The solution structure has been resolved for the HMG-box of a similar mouse protein. [provided by RefSeq, Jul 2008] (NCBI Entrez Gene Database, 6659)

Set type: gene perturbation
Association: gene-gene perturbation associations by differential expression of gene A following perturbation of gene B
Measurement: gene expression by RNA-seq

Increased expression (226):
GRXCR1, OR10A4, PDZD9, UCP3, CSTL1, DSG3, PDE7B, CEP295NL, GPR22, ADAD2, SIRPB1, HYAL4, P2RY6, NCBP2L, GPR75, TMPRSS11F, TREM2, SLC26A9, ADGRE3, SCN2B, SOX18, LYNX1, ARSF, ZAP70, ASGR2,
KLLN, C2orf78, ACY3, GSTT2, HES2, ERAP2, RNASE9, ACOT12, BFSP2, SLC39A5, BSX, SMIM5, ZNF229, KIF2B, LGI1, S100A1, LRRC66, CRYGA, CYSRT1, LOC107986837, CABCOCO1, CCDC9B, HAO2, GBP2, ZAR1,
ST6GALNAC1, HBG2, MYH1, SPEM1, SPACDR, H2BC3, COXFA4L2, SPMAP1, SMIM47, STRIT1, SRARP, C20orf204, TEX13C, GARIN5B, CHCT1, OR2T8, SPRR2A, TAS1R3, IL6, SCN10A, ERVFRD-1, TEX101, GGT5, RHOXF2, CAPN11,
HDC, SHC4, HAL, SPRR2F, FAM220A, ZNF705D, PRDM7, CSAG1, PRG4, ASIC4, GDF6, GPR88, RS1, KRTAP13-4, CFP, P2RX1, KISS1, IL1B, TRIM55, MAB21L1, TRADD, ADAM7, GOLGA6B, CAMK2B, LRRIQ3,
SCML4, CXCR6, EFCAB9, LCT, TCEA3, HUS1B, ECM1, FBXO47, SIRPG, LRRC24, GOLGA8R, TEX26, NPY2R, GJB6, GPRC6A, PLA2G2A, TSPAN19, MSMP, ROS1, RBBP8NL, TAGAP, B4GALNT1, SLC17A8, EBF2, PTPN20,
FSHR, FZD1, OR51I2, GPD1, BOD1L2, GLTPD2, TUBAL3, FCAR, CLCNKA, C4BPA, PTPN7, TGM3, MMEL1, C17orf78, MST1, NUTM2D, FABP12, SLITRK6, OR10G3, CD22, R3HDML, PRR15L, SLC41A2, EXTL1, PIP4K2A,
RYR2, HTRA1, GAL, BRMS1L, CHRM3, TMEM127, CLPB, PTPN14, ZNF408, SNX25, PGAM5, NHSL3, SYT17, TMEM165, DDX49, GET1, CNKSR2, CELF2, NRP1, LRRC55, TLR3, ZEB2, SYT15B, APOBEC3H, LCN2,
UBE2A, TP63, CCNI2, CD226, WDR43, ZMYM2, TNFRSF1B, CTSZ, PES1, PPP2R2C, RASGRF2, DAP3, PPP1CA, APPBP2, MTFR1L, PLD1, TMEM106C, WFDC3, MMADHC, PHKG2, MYO9A, C5orf34, ZNF391, ITGAL, TRPC5OS,
SLC25A19, MTMR6, PRXL2C, GRB10, SLC25A26, SCO2, FER, ALK, KBTBD6, PTPMT1, PF4, RBM10, PCNX3, ZNF185, AVPI1, USP8, FCF1, DKC1, SHROOM4, SOX10, FZD5, P4HA3, NT5C2, DNAJB14, ALDH3A2,
NSF

Decreased expression (97):
SPATS2L, PLA2G10, STXBP3, PPP2R5B, CD164L2, MSX1, OR8D4, LPAR5, PRB2, FAM131C, WFDC6, HKDC1, RBM44, WNT4, EGR2, BHLHE40, MTTP, ENKUR, GYS2, FBXO48, SLC52A3, TMSB15A, TEX10, P3H3, FANCA,
TEDC1, ERGIC3, RFX4, PIKFYVE, ALG11, ZNF350, SOX4, TRERF1, NKD1, GNG4, ADAMTS12, MARCKS, PIN4, CEP295, ZNF836, GPS1, SNCAIP, ELK1, CENPV, ZBTB22, ERICH1, ZNF488, TMEM17, DENND2D, SPATA32,
CCDC159, PTGFRN, CCNI, CADPS, SMPD4, SEPTIN3, VCF1, DYNC1H1, CCT8, TAF6, ARV1, CCDC191, ACSF3, B9D2, PSIP1, CSDE1, KCNG2, ADAMTS7, DDX5, H3C1, IDNK, OLFM2, SLC26A11, AGBL5, KLF10,
PARP4, ATP23, USP15, NAIP, ST3GAL4, SRP14, GSTP1, TMSB10, BOD1L1, CAPG, DCUN1D2, RSBN1, SLF2, STAT5B, ZNF554, DDAH2, OST4, CCDC126, KIF4A, TMEM63B, TOGARAM1, KLHL24
